Organism: Mus musculus
Source: LncRNA2Target, expression changes after lncRNA knockdown or overexpression

Genes that go up (10):
1700022E09Rik, C1qtnf6, Calr3, Col9a3, Kcnc2, Lcn8, Myo9a, Ntn3, Spdye4c, Tnfrsf11b

Genes that go down (1):
Hps6

Experiment: linc1239 experiment 40
